CPC003 HA1E 6H-bufalin-10.0
Homo sapiens, Enrichr library LINCS L1000 Chem Pert

Set type: genes differentially expressed after treatment with a drug or compound
Resource: https://clue.io/

Up-regulated or higher (130):
COL10A1, ADCYAP1, BCAP29, GPR107, ITCH, LMCD1, AKR1B1, ARSD, DPM2, DHRS7, IDUA, C11orf71, PRKAG2, ARID5B, AQP1, CARMIL1, NABP1, OR2B2, ATXN10, DDX28, LOXL2, HDAC6, ARRB2, UTP14A, AKR1A1,
APOOL, SLC26A1, BCL6, APOO, CCL18, OPRM1, WASHC3, ACSF2, ATP5F1D, ATXN2L, CFH, KCND3, ARL6IP4, AKIRIN2-AS1, KIF1C, AHCYL2, HOMER2, NALF1, HNF4G, BAHCC1, IKBKE, BLTP1, NOTCH1, ESR1, COPS8,
HAVCR1, LOXL3, ITPR1, CETN2, EMC7, DTNA, RREB1, CCND2, UBE2C, ATP1A1, BNIP3, JPT2, ARHGAP35, XBP1, FAM149B1, CA4, CYTH1, SH3BP5, LAP3, ABCF2, CCR1, BAP1, FAM234B, PPP1CA, CERS4,
AP2S1, EED, RAD50, CACNG4, NFKBIE, UBQLN2, LAMB4, OGFRL1, L1CAM, ARHGAP28, LMO4, PRCP, LOX, ARPC4, TBC1D1, DYNC1LI2, TMT1A, FCGR2C, MYOZ2, NUSAP1, GRM5, ATP2B3, NEMP1, LSM14A, CENPS,
TMEM106C, ATP2B1, ATP11A, TAF1A, EZH2, DKK3, HNRNPAB, EIF4E, ABCA5, POLR1C, KCTD5, MAPRE3, ZNF768, DCAF11, EVL, ATP2C1, SMNDC1, MAP3K3, TSKU, CACNG5, CCDC59, CCDC30, PHKB, AMDHD2, BCLAF1,
SYK, B4GALT4, JTB, ALDH7A1, CLDN7

Down-regulated or lower (86):
- RNPS1 (RNA binding protein with serine rich domain 1)
- DLGAP4 (DLG associated protein 4)
- ETAA1 (ETAA1 activator of ATR kinase)
- FLAD1 (flavin adenine dinucleotide synthetase 1)
- ACAA1 (acetyl-CoA acyltransferase 1)
- CLASP2 (cytoplasmic linker associated protein 2)
- HFE (homeostatic iron regulator)
- ZNHIT2 (zinc finger HIT-type containing 2)
- B4GALT7 (beta-1,4-galactosyltransferase 7)
- DMAC2L (distal membrane arm assembly component 2 like)
- ZSCAN12 (zinc finger and SCAN domain containing 12)
- HLTF (helicase like transcription factor)
- CCDC91 (coiled-coil domain containing 91)
- ZNHIT6 (zinc finger HIT-type containing 6)
- MNAT1 (MNAT1 component of CDK activating kinase)
- BNC2 (basonuclin zinc finger protein 2)
- ANGEL2 (angel homolog 2)
- MAPKAPK2 (MAPK activated protein kinase 2)
- BGN (biglycan)
- CDK1 (cyclin dependent kinase 1)
- MELK (maternal embryonic leucine zipper kinase)
- RSU1 (Ras suppressor protein 1)
- COX5A (cytochrome c oxidase subunit 5A)
- RETREG2 (reticulophagy regulator family member 2)
- CNOT8 (CCR4-NOT transcription complex subunit 8)
- BLOC1S1 (biogenesis of lysosomal organelles complex 1 subunit 1)
- FEV (FEV transcription factor, ETS family member)
- SLC38A6 (solute carrier family 38 member 6)
- ARL2BP (ARF like GTPase 2 binding protein)
- B3GALT1 (beta-1,3-galactosyltransferase 1)
- CCHCR1 (coiled-coil alpha-helical rod protein 1)
- GJB3 (gap junction protein beta 3)
- IL27RA (interleukin 27 receptor subunit alpha)
- GPR4 (G protein-coupled receptor 4)
- ADH5 (alcohol dehydrogenase 5 (class III), chi polypeptide)
- BABAM2 (BRISC and BRCA1 A complex member 2)
- PCM1 (pericentriolar material 1)
- PLXNA1 (plexin A1)
- RFC2 (replication factor C subunit 2)
- PHGDH (phosphoglycerate dehydrogenase)
- SLC35E2A (solute carrier family 35 member E2A (pseudogene))
- BSPRY (B-box and SPRY domain containing)
- GGA1 (golgi associated, gamma adaptin ear containing, ARF binding protein 1)
- AICDA (activation induced cytidine deaminase)
- DOCK6 (dedicator of cytokinesis 6)
- ZNF783 (zinc finger protein 783)
- EMC8 (ER membrane protein complex subunit 8)
- SSTR3 (somatostatin receptor 3)
- ATXN7L1 (ataxin 7 like 1)
- BBS4 (Bardet-Biedl syndrome 4)
- CENPC (centromere protein C)
- HSPH1 (heat shock protein family H (Hsp110) member 1)
- LYRM1 (LYR motif containing 1)
- ATP8A1 (ATPase phospholipid transporting 8A1)
- IFI44L (interferon induced protein 44 like)
- PLP1 (proteolipid protein 1)
- APRT (adenine phosphoribosyltransferase)
- CYP4B1 (cytochrome P450 family 4 subfamily B member 1)
- TP53BP1 (tumor protein p53 binding protein 1)
- SKIC2 (SKI2 subunit of superkiller complex)
- TOP2A (DNA topoisomerase II alpha)
- C3 (complement C3)
- ZNF586 (zinc finger protein 586)
- CRIM1 (cysteine rich transmembrane BMP regulator 1)
- ASPN (asporin)
- BLNK (B cell linker)
- HESX1 (HESX homeobox 1)
- SERPINB3 (serpin family B member 3)
- DICER1 (dicer 1, ribonuclease III)
- CNOT3 (CCR4-NOT transcription complex subunit 3)
- IGHM (immunoglobulin heavy constant mu)
- EML3 (EMAP like 3)
- RFPL2 (ret finger protein like 2)
- CHIC2 (cysteine rich hydrophobic domain 2)
- SIKE1 (suppressor of IKBKE 1)
- JMJD7 (jumonji domain containing 7)
- NT5DC2 (5'-nucleotidase domain containing 2)
- ATP5MG (ATP synthase membrane subunit g)
- GAS2 (growth arrest specific 2)
- ZNF79 (zinc finger protein 79)
- PTK2B (protein tyrosine kinase 2 beta)
- ADAM28 (ADAM metallopeptidase domain 28)
- NOSIP (nitric oxide synthase interacting protein)
- ANAPC5 (anaphase promoting complex subunit 5)
- RECK (reversion inducing cysteine rich protein with kazal motifs)
- CREBZF (CREB/ATF bZIP transcription factor)
